Gene list: Cholecalciferol-8 mg/kg in CMC-Rat-Liver-3d
Species: Rattus norvegicus
Database: Enrichr library DrugMatrix
Set type: genes differentially expressed in rat or human cells and tissues after a compound
Resource: https://ntp.niehs.nih.gov/drugmatrix/

Up-regulated or higher (294):
A2m Abhd2 Acaa1b Acox1 Acsm2 Acta2 Afg3l2 Agt Aif1 Ak2 Akr1b15 Akr1d1 Akr7a3 Alas1 Amacr Apoa1 Apoa5 Arl8b As3mt Tat Atf3 Atp1b1 Atp5f1c Atp5pb Bag3
Bsg Btg2 C1qa C1qb C1qbp C1qc C1s C2 C3 C4bpa C4bpb C9 Canx Cavin3 Ccl6 Ccz1 Cd302 Cd36 Cebpd Cept1 Cfi Chchd3 Chpt1 Clec4f Clic2
Clta Cltc Clu Col18a1 Copa Cp Cpt1a Creg1 Creld2 Cstb Ctla2a Ctsl Ctss Cxcl1 Cyp2c6 Cyp3a23-3a1 Decr1 Dhtkd1 Dnajb9 Dnajc3 Ebpl Ece1 Eci3 Eef1b2 Ehhadh Lbp
Eif2s2 Eif3g Eif4a1 Emc3 Enc1 Ephx1 Etf1 F5 Fbp1 Fgb Fh Fkbp11 Fmo3 Fmo5 Fndc3b Fth1 G3bp2 Gadd45a Gck Gda Gdf15 Glyatl2 Gmfg Gpnmb Grpel1
Gsr Gstm1 Gsta3 Gstp1 Gstt3 Hadhb Havcr1 Hck Herpud1 Hmox1 Hnrnpk Hprt1 Hsbp1 Hsd17b6 Hspa5 Hspa8 Icam1 Ifit3 Ifrd1 Il1rap Irak1 Irf2bpl Irf7 Isyna1 Itih4 Ivns1abp
Jak3 Junb Kcna2 Kdelr2 Klf9 Lamp1 Lamp2 Lcat Lcn2 Ldhal1 Lgals3 Lgals3bp LOC100910973 LOC690768 Lrp11 Lrpprc Lurap1l Lyplal1 Lyve1 Lyz2 Maf1 Manf Mat1a Mbl1 Mfsd2a
Mrpl17 Mrps23 Myh9 Nedd4l Nek6 Net1 Nherf1 Nifk Ninj1 Nipsnap3a Nme2 Npc2 Npm1 Nqo1 Nrbp2 Nudt4 Nupr1 Oas1k Oasl Orm1 P4hb Pabir1 Pbld1 Pcbp1 Pck1
Pcolce Pcsk6 Pdcd6 Pgrmc1 Phb2 Plac8 Plpp5 Plrg1 Pnpla2 Pnrc1 Pold4 Ppcs Prdx1 Prkar2a Prxl2b Psma1 Psma2 Psma6 Psmb10 Psmb4 Psme2 Ptgr1 Pts Rab17 Rab5if
Rack1 Rbbp7 Rcl1 Reep6 Retreg1 RGD1561181 RGD1564906 Rnaset2 Rnf139 Rpl10 Rpl10a Rpl12 Rpl32 Rpl39 Rps10 Rps11 Rps17 Rps19 Rps3a Rps5 Rps6 Rps7-ps20 Rps8 Rpsa S100a9
Sar1b Scp2 Sdcbp Sdf2l1 Sdf4 Sec11c Sec22b Sec23b Selenof Selenop Sephs2 Serp1 Serpina10 Serpina11 Serpina3n Serpina7 Serping1 Slc16a1 Slc25a20 Slc25a25 Slc25a3 Slc27a2 Slc38a2 Slc3a2 Slc40a1
Smad5 Smim14 Smpd1 Sod2 Sorbs1 Srm Ssr2 Ssr3 Stap2 Stat3 SULT1C1 Tfrc Tgm2 Timm10 Timm23 Tm4sf4 Tmed2 Tmed7 Tmed9 Tmem14c Tmem176a Tram1 Tspan12 Txn1 Tyrobp
Ube2b Ube2g2 Ube2l6 Ugdh Ugp2 Upb1 Uqcrc2 Usp18 Vdac2 Vdac3 Vmp1 Vps29 Yars1 Zc3h15-ps3 Zeb1 Zfp189 Zfp638

Down-regulated or lower (306):
Pfkfb1, Cbs, Ip6k1, Notch2, Sult1a1, Stmn1, Abcb11, Cyp2e1, Pttg1ip, Samm50, Napa, Calm3, Reln, Atp5f1a, Rnls, Plcg1, LOC100125365, Urah, Tm9sf2, Rarres2, Sod1, Rbp1, Ebp, Prodh1, Ppp1r3c,
Tmem205, Tst, Sc5d, Cxcl12, Mgst1, Ndufa5, Tsku, Prodh2, Azgp1, Prdx4, Nfe2l2, Mpc1, Fdft1, Ibsp, St3gal6, Zfp36l1, Psmb3, Id3, Acsl1, Carhsp1, Ndufv2, Urod, Sparc, Fads2, Gnmt,
Dmgdh, Pon2, Mgat3, Lamtor4, Tsc22d1, Acss2, Gls2, Gbe1, Ugt2b15, Rmnd5a, Pecr, Fahd1, Crym, Tmem53, Msrb1, Hrg, Inmt, Ethe1, Ca3, Fabp7, Alcam, Acly, Tacr1, Mrps25, Cth,
Ctdsp1, Phlda3, Lipc, Cisd3, Fgfr2, Clp1, Mif, Serpind1, Akr1c14, Abhd14b, G6pc1, Apoe, Aifm1, Pdcd6ip, Slc39a8, Adi1, Serpina3c, Fetub, Rpl6, Cops9, Nr1h4, Ndufb10, Tmpo, Cisd1, Pkdcc,
Slco2b1, Zfyve21, Clpx, Ldha, Cyp7a1, Cmbl, Mtarc1, Rdh11, Swi5, Ssna1, Sult1e1, Ubqln1, Dhrs3, Sdc2, Avpr1a, Macroh2a1, Hmga2, Pon1, Psme1, Apoa2, HSD3B, Ctsf, RGD1309362, Papss2, Serpina3m,
Cpb2, H1f0, Nsdhl, Acsl3, Hadh, Dcxr, Arap1, Alad, Osgin1, Cyp2c11, Akr1a1, Amfr, Adipor2, Pmvk, Tbca, Gckr, Mgmt, Rps20, Tmem223, Cdo1, Cyp4f6, Apoc1, Haao, Hacl1, Mvd,
Acp2, Ddc, Bkgd, Sdhb, Hmgcs1, Nme3, Puf60, Acaa2, Mrpl15, Cyp51, Proc, Kynu, Wfdc2, Glod5, Arhgef19, Adtrp, Nt5e, Hao2, Hmgn1, Lage3, Gusb, Slc25a30, Adh1c, G0s2, Tmem256,
Sigmar1, Rcbtb2, Tpt1, Dpys, Slc10a1, Ppa1, Pnp, Ankrd46, Spp2, Mgat4b, Furin, Fads1, Slc19a2, Atp5mc1, Cpq, Hp, Zfhx4, Pcca, Dab2ip, Ces1c, Acadvl, Ang, Acads, Macrod1, Acy1,
LOC120101643, Lypla1, Ccdc126, Mvk, Prkd3, Dpp4, Gjb1, Map2k5, Ppif, Use1, Mcee, Dhrs1, Copz1, Ppdpf, Sult2a1, Pxmp2, Fbxo9, Xpo7, Mpst, Trap1, Acadm, Nfib, Kank1, Vkorc1, Adhfe1,
Cyp2f4, Popdc2, Ahcy, Nlgn2, Prph, Inhbe, Pah, Grhpr, Maob, Eif4g2, Dnase1l3, Lhpp, Pex5, Otc, Gsta2, Nptxr, Slc66a2, Acsl4, Gucy1b2, Lrp1, Kmo, Enpp3, Gclc, Dgat2, Comt,
Cyp3a18, Fasn, Apcs, Csrp1, Gc, Fahd2a, Ei24, Tmem97, Pklr, Nr1h3, RGD1565157, LOC685548, Vtn, Tent2, Cyp2a2, Mpnd, Isca2, Abcc6, Nit2, Pgk1, Dus1l, Ivd, Pemt, Tubb4b, Msmo1,
Stac3, Tcp1, Hspe1, Atp5po, Tpcn1, Fmo1, Fabp1, Alb, Cela1, Shmt2, Kdelr1, Aldh3a2, Gamt, Ndufb11, Spcs3, Stmp1, Enpep, Khk, Hsd17b10, Sert1, Rnase4, Pmpca, Cideb, Insig2, Cyp2c22,
Lman1, Baat, Mrps16, Nrep, Slc34a2, Atp5mc3
